Gene list: Cytarabine (hydrochloride)_HEC-1-A
Species: Homo sapiens
Database: Harmonizome dataset Tahoe Therapeutics Tahoe 100M Perturbation Atlas
Description: Cytarabine (hydrochloride) perturbation in HEC-1-A cell line (Tahoe Therapeutics)
Set type: drug perturbation
Association: gene-drug perturbation associations by differential expression of gene following drug perturbation
Measurement: gene expression by RNA-seq

Increased expression (100):
FNDC3B ACTG1 HSPA5 AHNAK ENO1 UBE2E2 APP TMSB4X LAMB3 SDC4 ERO1A MYL6 LPP PPP2R2A PPP1R15A IGFBP3 LDHA RBMS3 ZNF292 HSP90B1 PCBP2 HNRNPA1 PABPC1 ELF3 RAD51B
UBE2E1 B2M UGCG HSP90AB1 FXR1 NPM1 NAMPT SPTBN1 ADAM9 CCNL1 MKLN1 RAD23B GARS1 CANX ADAMTS9 PGK1 KRT7 PARD3 CALR HELZ EIF4A2 EEF2 FHIP1A YWHAE SOD2
TBL1XR1 ARHGAP26 LRRFIP2 LIMCH1 CSDE1 SLMAP ABTB2 FNBP1L OSBPL10 FMNL2 ANKRD11 ANXA1 MARCHF6 TPM3 EGFR WDR45B YTHDC1 UBE2H YWHAG ADAM10 TNFRSF10B GPRC5A RPL23 PTMA ZFAND3
BIRC3 PHLDB2 P4HB PTK2 RASA2 ANXA2 IARS1 BHLHE40 KMT2E HNRNPC DHX15 USP9X FAM168A TXNRD1 BTAF1 EREG WAC PDIA6 PACSIN2 GOLGA4 AFDN ATP1B1 GBE1 SUPT5H FBL

Decreased expression (100):
CCND1 TOP2A GAPDH MKI67 H1-0 RPS2 DCBLD2 FTL CENPF MT2A ASPM PCLO ZBTB20 PMEPA1 CDCP1 PKM RPL31 RPL32 H1-4 RFC3 AP2B1 CENPE HMGA1 DHRS2 PCNX4
HMGA2 ADARB1 PRR11 PATJ BPTF NUCKS1 CALM2 TUBB4B KIF18B SCLT1 RPS5 GOLGB1 SPATA13 R3HDM1 CBX3 UBXN4 TMSB10 CKAP5 ATM TPX2 RPL9 PNRC1 PDE4D KIAA1328 GPATCH8
ASPH ARPP19 CLTC ERRFI1 S100A10 GCC2 RPS6 PKP4 RPL28 FLNA MPRIP ZDHHC20 H1-10 TNRC6C FNIP1 NAALADL2 SUMF1 KIF14 MACROD2 BBS9 DCAF7 FBXL20 SOS1 CKAP2 EIF1
PLEKHB2 LAMA5 KIF4A SCAPER NSUN6 IQCJ-SCHIP1 H3-3B NIPBL TASOR EGR1 ATXN1 NSRP1 RPS23 TAX1BP1 RPS15 KIF18A XPO1 FIGN ZFC3H1 RPS24 SPAG16 SMAD5 REST TUG1 MPHOSPH8
